Organism: Homo sapiens
Source: Harmonizome dataset CMAP Signatures of Differentially Expressed Genes for Small Molecules
Set type: small molecule perturbation
Association: gene-small molecule associations by differential expression of gene following small molecule perturbation
Measurement: gene expression by microarray

Increased expression (97):
- SYT2 (synaptotagmin 2)
- H2AC13 (H2A clustered histone 13)
- USB1 (U6 snRNA biogenesis phosphodiesterase 1)
- SGCD (sarcoglycan delta)
- WDR25 (WD repeat domain 25)
- CLTA (clathrin light chain A)
- PSG4 (pregnancy specific beta-1-glycoprotein 4)
- GPC1 (glypican 1)
- CDH8 (cadherin 8)
- SLC39A9 (solute carrier family 39 member 9)
- PCSK6 (proprotein convertase subtilisin/kexin type 6)
- COL7A1 (collagen type VII alpha 1 chain)
- DST (dystonin)
- BRF1 (BRF1 general transcription factor IIIB subunit)
- BCAR3 (BCAR3 adaptor protein, NSP family member)
- ARHGEF10 (Rho guanine nucleotide exchange factor 10)
- RYR1 (ryanodine receptor 1)
- CAMKV (CaM kinase like vesicle associated)
- FLT4 (fms related receptor tyrosine kinase 4)
- DNAJC28 (DnaJ heat shock protein family (Hsp40) member C28)
- MIR600HG (MIR600 host gene)
- TRMT44 (tRNA methyltransferase 44 homolog)
- ZER1 (zyg-11 related cell cycle regulator)
- SLC6A2 (solute carrier family 6 member 2)
- GNAZ (G protein subunit alpha z)
- SLC6A13 (solute carrier family 6 member 13)
- IGLV3-19 (immunoglobulin lambda variable 3-19)
- PER3 (period circadian regulator 3)
- RNASE3 (ribonuclease A family member 3)
- TRIM49 (tripartite motif containing 49)
- CDKN1C (cyclin dependent kinase inhibitor 1C)
- BTRC (beta-transducin repeat containing E3 ubiquitin protein ligase)
- CCL22 (C-C motif chemokine ligand 22)
- FUT6 (fucosyltransferase 6)
- RIMS2 (regulating synaptic membrane exocytosis 2)
- APOL1 (apolipoprotein L1)
- DRC11 (dynein regulatory complex subunit 11)
- PCGF2 (polycomb group ring finger 2)
- GSK3A (glycogen synthase kinase 3 alpha)
- SLC67A1-AS (SLC67A1 antisense RNA)
- PFKFB1 (6-phosphofructo-2-kinase/fructose-2,6-biphosphatase 1)
- FOXH1 (forkhead box H1)
- SP1 (Sp1 transcription factor)
- DOCK5 (dedicator of cytokinesis 5)
- GAST (gastrin)
- SLC17A7 (solute carrier family 17 member 7)
- KRT85 (keratin 85)
- PAPOLG (poly(A) polymerase gamma)
- EFNA5 (ephrin A5)
- SH3BP1 (SH3 domain binding protein 1)
- FAM135A (family with sequence similarity 135 member A)
- NEBL (nebulette)
- DRD5 (dopamine receptor D5)
- ONECUT1 (one cut homeobox 1)
- RTEL1 (regulator of telomere elongation helicase 1)
- LOX (lysyl oxidase)
- EMILIN2 (elastin microfibril interfacer 2)
- ELAVL3 (ELAV like RNA binding protein 3)
- TRPM3 (transient receptor potential cation channel subfamily M member 3)
- RFX2 (regulatory factor X2)
- USP29 (ubiquitin specific peptidase 29)
- ACAN (aggrecan)
- NFATC4 (nuclear factor of activated T cells 4)
- EXOSC2 (exosome component 2)
- ZNF384 (zinc finger protein 384)
- HAP1 (huntingtin associated protein 1)
- GRM7 (glutamate metabotropic receptor 7)
- PSEN2 (presenilin 2)
- CCK (cholecystokinin)
- TRIM3 (tripartite motif containing 3)
- SOX4 (SRY-box transcription factor 4)
- ARHGAP44 (Rho GTPase activating protein 44)
- SRPK3 (SRSF protein kinase 3)
- SLIT2 (slit guidance ligand 2)
- SPIB (Spi-B transcription factor)
- ETV7 (ETS variant transcription factor 7)
- MTSS1 (MTSS I-BAR domain containing 1)
- AGFG2 (ArfGAP with FG repeats 2)
- MIR9-1HG (MIR9-1 host gene)
- POFUT1 (protein O-fucosyltransferase 1)
- SPHK2 (sphingosine kinase 2)
- ADGRB2 (adhesion G protein-coupled receptor B2)
- OR10J1 (olfactory receptor family 10 subfamily J member 1)
- APOL2 (apolipoprotein L2)
- ZNF507 (zinc finger protein 507)
- HLA-DOB (major histocompatibility complex, class II, DO beta)
- LAMB4 (laminin subunit beta 4)
- RGS4 (regulator of G protein signaling 4)
- EIF1 (eukaryotic translation initiation factor 1)
- SPDEF (SAM pointed domain containing ETS transcription factor)
- SEZ6L (seizure related 6 homolog like)
- DNAJC4 (DnaJ heat shock protein family (Hsp40) member C4)
- OPTN (optineurin)
- SPTLC3 (serine palmitoyltransferase long chain base subunit 3)
- MYRF (myelin regulatory factor)
- SIX2 (SIX homeobox 2)
- CAV2 (caveolin 2)

Decreased expression (99):
- DCAF17 (DDB1 and CUL4 associated factor 17)
- CRY2 (cryptochrome circadian regulator 2)
- AEN (apoptosis enhancing nuclease)
- RELB (RELB proto-oncogene, NF-kB subunit)
- PIGH (phosphatidylinositol glycan anchor biosynthesis class H)
- HCAR3 (hydroxycarboxylic acid receptor 3)
- CTSO (cathepsin O)
- PHC1 (polyhomeotic homolog 1)
- APH1B (aph-1B gamma-secretase subunit)
- KCNS1 (potassium voltage-gated channel modifier subfamily S member 1)
- CAPRIN2 (caprin family member 2)
- ZNF329 (zinc finger protein 329)
- GPR22 (G protein-coupled receptor 22)
- IFT81 (intraflagellar transport 81)
- ZNF250 (zinc finger protein 250)
- H2BC15 (H2B clustered histone 15)
- SPON2 (spondin 2)
- ZHX2 (zinc fingers and homeoboxes 2)
- FOXRED2 (FAD dependent oxidoreductase domain containing 2)
- XPNPEP3 (X-prolyl aminopeptidase 3)
- MLYCD (malonyl-CoA decarboxylase)
- CD300C (CD300c molecule)
- APBB1IP (amyloid beta precursor protein binding family B member 1 interacting protein)
- SIGLEC9 (sialic acid binding Ig like lectin 9)
- DUSP5 (dual specificity phosphatase 5)
- CYP2R1 (cytochrome P450 family 2 subfamily R member 1)
- ZFP37 (ZFP37 zinc finger protein)
- CD70 (CD70 molecule)
- DEPDC5 (DEP domain containing 5, GATOR1 subcomplex subunit)
- OR7E47P (olfactory receptor family 7 subfamily E member 47 pseudogene)
- THRAP3 (thyroid hormone receptor associated protein 3)
- SPACA9 (sperm acrosome associated 9)
- CYBRD1 (cytochrome b reductase 1)
- SPIN1 (spindlin 1)
- PWAR5 (Prader Willi/Angelman region RNA 5)
- ENO2 (enolase 2)
- SPIDR (scaffold protein involved in DNA repair)
- KBTBD4 (kelch repeat and BTB domain containing 4)
- PIGL (phosphatidylinositol glycan anchor biosynthesis class L)
- APOBEC3B (apolipoprotein B mRNA editing enzyme catalytic subunit 3B)
- PARP16 (poly(ADP-ribose) polymerase family member 16)
- POLM (DNA polymerase mu)
- SLC2A9 (solute carrier family 2 member 9)
- SLITRK5 (SLIT and NTRK like family member 5)
- PGP (phosphoglycolate phosphatase)
- GPATCH3 (G-patch domain containing 3)
- TMEM209 (transmembrane protein 209)
- ITPRID2 (ITPR interacting domain containing 2)
- SEC22A (SEC22 homolog A, vesicle trafficking protein)
- FAM114A1 (family with sequence similarity 114 member A1)
- ZNF34 (zinc finger protein 34)
- TMEM184B (transmembrane protein 184B)
- DYNC2H1 (dynein cytoplasmic 2 heavy chain 1)
- IGFLR1 (IGF like family receptor 1)
- HP (haptoglobin)
- MOCS3 (molybdenum cofactor synthesis 3)
- KIFC1 (kinesin family member C1)
- GSTCD (glutathione S-transferase C-terminal domain containing)
- SPRYD7 (SPRY domain containing 7)
- LAIR2 (leukocyte associated immunoglobulin like receptor 2)
- CLSPN (claspin)
- PRPF38B (pre-mRNA processing factor 38B)
- TIMP2 (TIMP metallopeptidase inhibitor 2)
- STX17 (syntaxin 17)
- SNRPC (small nuclear ribonucleoprotein polypeptide C)
- CRABP2 (cellular retinoic acid binding protein 2)
- THBS3 (thrombospondin 3)
- WASF3 (WASP family member 3)
- RPL23AP32 (ribosomal protein L23a pseudogene 32)
- ASGR2 (asialoglycoprotein receptor 2)
- AMPD2 (adenosine monophosphate deaminase 2)
- STEEP1 (STING1 ER exit protein 1)
- PPM1H (protein phosphatase, Mg2+/Mn2+ dependent 1H)
- FGGY (FGGY carbohydrate kinase domain containing)
- COQ6 (coenzyme Q6, monooxygenase)
- NCALD (neurocalcin delta)
- EXOC2 (exocyst complex component 2)
- TINF2 (TERF1 interacting nuclear factor 2)
- RAB4B (RAB4B, member RAS oncogene family)
- RPL13P5 (ribosomal protein L13 pseudogene 5)
- TNFSF9 (TNF superfamily member 9)
- GLCE (glucuronic acid epimerase)
- PID1 (phosphotyrosine interaction domain containing 1)
- FAAP24 (FA core complex associated protein 24)
- PGM3 (phosphoglucomutase 3)
- ZBTB22 (zinc finger and BTB domain containing 22)
- CYSLTR1 (cysteinyl leukotriene receptor 1)
- ZFYVE16 (zinc finger FYVE-type containing 16)
- MRM1 (mitochondrial rRNA methyltransferase 1)
- NEAT1 (nuclear paraspeckle assembly transcript 1)
- ZBTB38 (zinc finger and BTB domain containing 38)
- TUBA3C (tubulin alpha 3c)
- PAK1 (p21 (RAC1) activated kinase 1)
- IKZF5 (IKAROS family zinc finger 5)
- ZSCAN31 (zinc finger and SCAN domain containing 31)
- SNHG3 (small nucleolar RNA host gene 3)
- ANXA3 (annexin A3)
- ARG1 (arginase 1)
- SFXN1 (sideroflexin 1)

Set: natamycin-6126
